# MCF7 THALIDOMIDE 100NM 24H

Organism: Homo sapiens
Source: Enrichr library Sciplex Drug Perturbation Signatures 2025
Set type: genes differentially expressed after treatment with a drug or compound
Resource: https://jaspar.elixir.no/

Up-regulated or higher (499):
ABAT, ABHD18, ABHD2, ABLIM1, ABTB2, ACBD6, ADAMTS19, ADCY1, ADD1, ADGRL1, ADIPOR2, ADRM1, AGO2, AGPAT2, AKAP9, ALCAM, AMIGO2, ANKIB1, ANKRD50, ANO6, ANP32A, APEX1, ARF3, ARFGEF1, ARGLU1,
ARHGAP21, ARID1A, ARID2, ARK2N, ARL6IP1, ATOSA, ATP13A1, ATP1B1, ATP2B1, ATP5F1B, ATP8A2, ATRNL1, ATXN7, BABAM2, BCAR3, BCAS3, BCKDHB, BICD1, BLTP3B, BRWD1, BTBD9, BUB3, CACNA1C, CALCR, CASK,
CBL, CBX1, CCDC170, CCN5, CCND1, CCND3, CD164, CD2AP, CDC14A, CDK13, CDK19, CDYL2, CELF1, CENPE, CENPF, CERS2, CHD7, CLSTN1, CLSTN2, CLTB, CMYA5, CNOT4, COG4, COG7, COMMD10,
COP1, CORO1B, COX5B, COX6C, CREBBP, CRY1, CSDE1, CSNK1A1, CST3, CSTB, CSTPP1, CTDSP1, CTNNA3, CUX1, DAG1, DAND5, DCAF10, DCAF5, DCAF6, DCBLD2, DDAH1, DENND4A, DEPTOR, DGKH, DIAPH2,
DIDO1, DLG5, DLGAP5, DMWD, DNAJC3, DNMBP, DOCK1, DPYD, DSCAM, DST, DTNA, DUT, DYM, ECE1, ECI1, ECPAS, EDEM3, EHD1, EIF3K, EIF4G1, EIF4G3, ELF3, ELOVL7, ENTREP1, EPHA6,
EPS15, ERBB4, ERP29, ERP44, ESR1, ESYT2, EVL, FBP1, FBXL17, FBXO11, FHIT, FOXA1, FOXJ3, FOXK2, GALNTL6, GATA3, GATAD2B, GDE1, GET3, GIGYF2, GLE1, GLG1, GLS2, GNB1, GNGT1,
GNS, GOLGA2, GOLGA4, GPR137C, GREB1, GREB1L, GSE1, GSK3B, GTF3C2, H2AC6, HCFC1R1, HEATR6, HIBCH, HM13, HNRNPL, HNRNPU, HNRNPUL1, HS3ST3A1, HS6ST3, HSP90AA1, HSPB1, ICA1, IDH2, IFI27, IGF1R,
IGFBP4, IGFBP5, IMMP2L, INHBA, ISOC1, ITCH, ITGA2, ITSN1, ITSN2, JARID2, KARS1, KDM5B, KDM5C, KHSRP, KIAA0319L, KIAA0513, KIAA1328, KIF14, KIF20B, KIF21A, KLHL24, KMT2A, KMT2C, KRIT1, KRT18,
KRT19, KRT8, KTN1, KYNU, LARP1, LARP4B, LARS1, LARS2, LDB2, LEMD2, LIN7A, LMBR1, LPIN1, LRCH3, LRPAP1, LRPPRC, LRRC28, LUC7L, MACROD2, MAGI3, MALRD1, MAML2, MAP3K1, MAP3K21, MAP7,
MAPK9, MARK2, MAX, MCFD2, MDN1, MECOM, MED13, MEIS1, MFSD11, MIA3, MIB1, MICU2, MIS18BP1, MMAB, MMP16, MON2, MPP2, MRPL10, MRPL52, MRPS10, MRTFB, MSI2, MSL2, MTIF2, MXD1,
MXD4, MYB, MYL12A, N4BP3, NAA40, NAALADL2, NAP1L4, NAPEPLD, NCKAP5, NCOA4, NCOR1, NDFIP1, NEDD4L, NEO1, NHS, NHSL3, NIBAN2, NINL, NMD3, NR2F2, NR6A1, NRG3, NRIP1, NSD1, NT5C2,
NUCKS1, OCIAD1, OPA3, OSBPL2, OTUD7B, PABPC1, PACS1, PAN3, PAPSS2, PARD3, PARD6B, PARPBP, PAWR, PCDH9, PCED1B, PCNX4, PCYT1A, PDLIM5, PDZRN3, PEBP1, PEDS1, PGAP6, PGPEP1, PHACTR2, PHC3,
PHF21A, PHIP, PHLPP1, PICALM, PIGU, PIK3R4, PITRM1, PKM, PKN2, PLAA, PLCB4, PLEKHA5, PLXDC2, PLXNA4, PLXND1, PMEPA1, PNKP, POGZ, POLA1, POLG2, PPIF, PPL, PPM1D, PPP1R21, PRKAA1,
PRKAG1, PRKCH, PRKG1, PRPF38B, PSMA5, PSMD6, PTBP1, PTK2, PTPRA, PTPRK, PUM2, PURA, RAB30, RAB31, RABEP1, RAD51B, RALGPS1, RALGPS2, RAN, RAPGEFL1, RAPH1, RASA2, RB1CC1, RBM10, RBMS1,
RDX, REPS1, RERE, RET, REV3L, RGS6, RHOBTB3, ROCK2, RPL35, RPL7A, RPS15A, RPS23, RRM1, S100A10, SACK1B, SAV1, SDC4, SEC23A, SEC24B, SEC63, SEMA3C, SENP6, SEPTIN7, SERP1, SETD2,
SFXN2, SIN3A, SIPA1L1, SLC12A2, SLC24A3, SLC25A25, SLC2A13, SLC35F5, SLC38A2, SLC39A6, SLC6A14, SLCO3A1, SLF2, SLMAP, SMAD3, SMAP1, SMARCA5, SMG1, SMG6, SNU13, SNX14, SNX29, SOS1, SOS2, SOX4,
SPATS2L, SPIRE1, SPNS1, SPPL3, SPTAN1, SPTBN1, SPTSSB, SRGAP1, ST3GAL2, STAG2, SULF1, SULF2, SYTL5, SZRD1, TAF4, TANK, TAOK3, TASOR, TASOR2, TBC1D5, TBC1D9, TBX2, TENT2, THOC2, THSD4,
TJP2, TM2D1, TMBIM4, TMED2, TMEM165, TMPRSS4, TNRC18, TNRC6A, TNRC6B, TNRC6C, TOMM40, TOP2A, TPD52, TRAFD1, TRIM28, TRIM33, TRIM37, TRIO, TRPM7, TSC22D4, TTC17, TTC3, TUBGCP2, TUFM, TULP3,
TYW1B, UBAP1, UBB, UBE2G2, UBE2H, UBE4B, UBR4, UGCG, UGGT2, UIMC1, ULK1, UNK, UQCC1, USP32, USP33, USP42, USP47, USP8, UVRAG, VASP, VHL, VPS13A, WDFY3, WDR45B, WDR59,
WIPI2, WNK1, WWC1, XPR1, YME1L1, YTHDF1, ZBTB11, ZBTB4, ZBTB7A, ZC3H13, ZFAND3, ZFHX3, ZFP36L2, ZHX3, ZNF217, ZNF26, ZNF281, ZNF516, ZNF654, ZNF75D, ZNF778, ZNF804B, ZNFX1, ZYG11B

Down-regulated or lower (498):
ABCA5, ABCC3, ABL1, ACSL3, ACTG1, ACTN4, ACTR3, ADGRG6, ADI1, AFG3L2, AGAP1, AGR2, AK1, AKAP1, ANAPC16, ANKRD28, ANP32B, AOPEP, AP1M2, AP2S1, AP3B1, APBB2, APLP2, APPBP2, ARB2A,
AREG, ARHGAP24, ARIH1, ARPC2, ARSG, ASH1L, ASPM, ASXL1, ATAD2, ATL2, ATP5F1E, ATXN7L1, AURKAIP1, BARD1, BASP1, BCAS4, BDP1, BMP7, BMPR2, BRCA1, BRI3BP, BRIP1, BSG, CA4, CADM1,
CALR, CAMK1D, CANX, CAPZA1, CAPZB, CBFA2T2, CCDC14, CCNI, CCNK, CCT3, CCZ1B, CD59, CD63, CD81, CDK7, CELSR1, CELSR2, CENPP, CERS6, CHCHD3, CHLSN, CLASP1, CLNS1A, CLPTM1, CLTC,
CMIP, CMSS1, CNOT6, COG5, COL4A5, COX8A, CRACDL, CRK, CSNK2A2, CSPP1, CTCF, CTSD, CUL3, CYP20A1, CYRIB, DAD1, DCAF7, DCDC2, DCTN5, DDOST, DDX27, DDX6, DHX15, DHX36, DICER1,
DIP2A, DNAJC1, DNAJC5, DNM2, DNPEP, E2F3, EEF1A2, EEF2, EHMT1, EIF2A, EIF4B, EIF4G2, ELOF1, ELOVL6, ELP2, EMP2, ENO1, ENOSF1, EPB41L2, EPCAM, ESYT1, ETF1, FAM168B, FAM174B, FANCI,
FBXL18, FGF13, FKBP4, FLNA, FMN1, FOXP1, FRK, FTH1, FTSJ3, FUT8, FZR1, GABPB2, GALNT10, GALNT6, GDI2, GFRA1, GLRA3, GNAQ, GNPDA1, GPATCH2, GPATCH8, GPRC5A, GRB2, GRHL2, H1-10,
H3-3B, HDGFL3, HERC2, HLCS, HMCN1, HMGN1, HNRNPC, HSH2D, ICE1, IFITM3, IFNAR1, INTS2, INVS, IPO7, IQGAP1, IRS2, ITGA3, ITGB4, ITPKC, JMJD1C, KANSL1, KAT6B, KDM7A, KIAA1671, KIF2A,
KMT5B, LARP1B, LCORL, LDLR, LDLRAD4, LGALS3BP, LIMS1, LIN52, LITAF, LPCAT1, LPGAT1, LRBA, LRP1B, LYPD6B, MACC1, MACF1, MACROD1, MAN1A2, MAP2K4, MAP3K11, MAPK1, MAPK1IP1L, MAST4, MAVS, MBD5,
MCU, MDGA2, MED12L, MED13L, MEIS2, METTL15, MGMT, MGRN1, MICU1, MIDEAS, MKI67, MLLT10, MRFAP1, MRPL13, MRPL41, MRTFA, MTDH, MTMR12, MTMR3, MUC1, MYBL1, MYH9, MYO16, MYO1D, MYO1E,
MYO5A, MYO5C, MZT2A, MZT2B, N4BP1, NAA15, NAP1L1, NCAPG2, NCOA2, NCS1, NDUFAF6, NDUFV3, NECAB1, NECTIN2, NEDD4, NEMF, NF2, NFATC2, NFIB, NHP2, NMT1, NOL8, NOS1AP, NPAS3, NR1D2,
NRP1, NSMCE2, NT5C3A, NT5DC1, NTAQ1, NUDC, NUDT3, NUP160, NUP210, NUP98, P4HB, PACSIN2, PARD3B, PARN, PATJ, PCBD2, PCBP2, PCCA, PCDH7, PCNX2, PCSK6, PDCD4, PDIA3, PDIA4, PDIA6,
PDK3, PDS5A, PER2, PEX14, PFDN4, PFKP, PFN1, PGRMC2, PIEZO1, PIK3C2A, PIP5K1A, PKP4, PLCB1, PLEKHA6, PLEKHF2, POLR2L, POTEF, PPDPF, PPFIA1, PPIB, PPM1G, PPP1R12A, PPP4R3A, PPP6R2, PPP6R3,
PREX1, PRKCA, PRLR, PRPF6, PRRC2A, PRRC2B, PSMC5, PTDSS1, PTGES3, PTPN1, PUM1, R3HDM2, RAB10, RAB22A, RAB3GAP2, RAB6A, RACK1, RANBP17, RANGAP1, RASSF8, RBL1, RBM3, RBM39, REEP5, RERG,
RFWD3, RFX7, RGS3, RHPN2, RILPL1, RNF149, RNF213, RPL12, RPL13A, RPL15, RPL27A, RPL28, RPL29, RPL3, RPL30, RPL32, RPL35A, RPL36, RPL37A, RPL38, RPL6, RPLP0, RPLP1, RPLP2, RPRD2,
RPS11, RPS12, RPS14, RPS15, RPS17, RPS18, RPS19, RPS2, RPS3, RPS4X, RPS5, RPS6, RPS6KB1, RPSA, RREB1, RTF2, RTN4, SAE1, SAP30BP, SCAI, SCAMP2, SCFD2, SEC11A, SEC16A, SELENOI,
SEPTIN9, SERPINA3, SERPINH1, SF3B3, SGPP1, SHTN1, SIDT1, SIK3, SIL1, SIPA1L3, SKP1, SLC12A9, SLC19A1, SLC1A5, SLC25A21, SLC38A1, SLC39A11, SLC44A2, SLC6A4, SLC7A2, SLTM, SMG5, SMURF1, SND1, SPAG9,
SPTLC2, SRGAP2, SRPK2, SRSF4, SS18L1, SSNA1, SSR2, SSR4, STAT1, STC2, STMN1, STX12, SUPT6H, SYNE2, TAC4, TAF1, TAF15, TAF3, TATDN1, TBK1, TCF7L2, TET2, TET3, TFDP2, TFF1,
TGFB2, TGFBRAP1, THOC7, TIAM1, TLK1, TMBIM6, TMEM120B, TMEM131, TMEM184C, TMEM243, TMEM245, TMEM260, TMEM64, TMOD3, TMX1, TNPO1, TPD52L2, TPM4, TRA2A, TRAPPC13, TRIM25, TRIM56, TSC22D1, TTC19, TTLL10,
TUBB4B, TXNRD1, UBA2, UBA52, UBAP2, UBC, UBE2D2, UBE2E2, UBE2K, UBE2Z, UBL3, UBL4A, USP1, USP34, UTRN, VAPA, VARS1, VDAC2, VMP1, VPS72, VTI1A, WAC, WAPL, WASF2, WASHC5,
WDHD1, WDR12, WDR43, WWOX, WWP1, WWP2, XBP1, XIAP, XPO1, XRCC5, YWHAE, YWHAG, YWHAZ, ZC3H18, ZCCHC7, ZKSCAN1, ZMYM2, ZMYM4, ZNF367, ZNF385B, ZNF609, ZNF791, ZNRF1
